Organism: Homo sapiens
Source: DSigDB
Evidence: expression signature from Connectivity Map microarrays

Down in PC3 cells (2):
ATM, ZNF652

Up in PC3 cells (11):
IFI44, IFIT1, IFIT2, IFITM1, IRF9, MX1, OAS1, OASL, RIGI, SAMD9, SP110

Compound: lysergol
